Organism: Homo sapiens
Source: Harmonizome dataset Tahoe Therapeutics Tahoe 100M Perturbation Atlas
Set type: drug perturbation
Association: gene-drug perturbation associations by differential expression of gene following drug perturbation
Measurement: gene expression by RNA-seq

Increased expression (100):
MT2A, AKAP12, HSP90AA1, EEF1A1, HSPA8, ITGB1, GRAMD1B, RPS3, EEF2, IGF2, MKI67, HDGF, TPM3, TOP2A, MYH9, RPS12, WWOX, RPS18, RPS17, SRRM2, CALM2, RPL3, SPTBN1, RPL9, RPL37A,
HNRNPH1, PNN, PABPN1, RPL36, PRRC2C, EIF3A, DLGAP5, MSN, CYP24A1, PFKP, RFWD3, APLP2, NFE2L1, CENPF, EIF4H, EIF4B, VEGFA, RPS19, PRPF8, IQGAP3, FAT1, DNMBP, TMEM14C, SET, PLEC,
ABCF1, EIF5AL1, FLNA, HNRNPA1, MYL6, IL6, SMAD3, TCP1, RPS21, CCT5, SSR1, BNIP3L, PRRC2A, SF3B1, CHMP7, SPAG5, PSMD11, RBFOX2, BIRC3, OPTN, TMA7, SYNCRIP, HGS, DNAJC5, CALM3,
RPS29, SEC61A1, NEDD8, BUB1, CD44, YWHAG, HADHA, ARHGDIA, TFPI, SSRP1, CLU, CBX3, EDIL3, NDUFS5, BNIP3, GPX4, OAZ1, HJURP, PHC2, RPS10, LENG8, CST3, RNPS1, TRA2B, HNRNPDL

Decreased expression (100):
- GAPDH (glyceraldehyde-3-phosphate dehydrogenase)
- HSPA5 (heat shock protein family A (Hsp70) member 5)
- FTL (ferritin light chain)
- ROBO2 (roundabout guidance receptor 2)
- VIM (vimentin)
- ERO1A (endoplasmic reticulum oxidoreductase 1 alpha)
- TXNRD1 (thioredoxin reductase 1)
- TMSB10 (thymosin beta 10)
- EIF1 (eukaryotic translation initiation factor 1)
- MKLN1 (muskelin 1)
- ARIH1 (ariadne RBR E3 ubiquitin protein ligase 1)
- RPS4Y1 (ribosomal protein S4 Y-linked 1)
- IER3 (immediate early response 3)
- S100A6 (S100 calcium binding protein A6)
- PTK2 (protein tyrosine kinase 2)
- ZFAND3 (zinc finger AN1-type containing 3)
- NFAT5 (nuclear factor of activated T cells 5)
- THSD4 (thrombospondin type 1 domain containing 4)
- DSCAM (DS cell adhesion molecule)
- RAB1A (RAB1A, member RAS oncogene family)
- ASH1L (ASH1 like histone lysine methyltransferase)
- ERBIN (erbb2 interacting protein)
- RPLP1 (ribosomal protein lateral stalk subunit P1)
- PABPC1 (poly(A) binding protein cytoplasmic 1)
- DENND4A (DENN domain containing 4A)
- KYNU (kynureninase)
- TFPI2 (tissue factor pathway inhibitor 2)
- RPL19 (ribosomal protein L19)
- PM20D1 (peptidase M20 domain containing 1)
- TRA2A (transformer 2 alpha homolog)
- ASPH (aspartate beta-hydroxylase)
- RICTOR (RPTOR independent companion of MTOR complex 2)
- CRIM1 (cysteine rich transmembrane BMP regulator 1)
- TPT1 (tumor protein, translationally-controlled 1)
- ZNF207 (zinc finger protein 207)
- RBM39 (RNA binding motif protein 39)
- S100A10 (S100 calcium binding protein A10)
- PLOD2 (procollagen-lysine,2-oxoglutarate 5-dioxygenase 2)
- CYRIB (CYFIP related Rac1 interactor B)
- HSP90B1 (heat shock protein 90 beta family member 1)
- PUM1 (pumilio RNA binding family member 1)
- GNAS (GNAS complex locus)
- RHOA (ras homolog family member A)
- SRGAP1 (SLIT-ROBO Rho GTPase activating protein 1)
- GLG1 (golgi glycoprotein 1)
- SIK3 (SIK family kinase 3)
- TBL1XR1 (TBL1X/Y related 1)
- PITPNC1 (phosphatidylinositol transfer protein cytoplasmic 1)
- AHNAK (AHNAK nucleoprotein)
- UBC (ubiquitin C)
- DOCK4 (dedicator of cytokinesis 4)
- ASAP1 (ArfGAP with SH3 domain, ankyrin repeat and PH domain 1)
- PARD3 (par-3 family cell polarity regulator)
- SLC38A2 (solute carrier family 38 member 2)
- HDAC9 (histone deacetylase 9)
- RASAL2 (RAS protein activator like 2)
- SVIL (supervillin)
- USP3 (ubiquitin specific peptidase 3)
- RPLP0 (ribosomal protein lateral stalk subunit P0)
- NOP58 (NOP58 ribonucleoprotein)
- HNRNPC (heterogeneous nuclear ribonucleoprotein C)
- RPS25 (ribosomal protein S25)
- RAD21 (RAD21 cohesin complex component)
- YWHAZ (tyrosine 3-monooxygenase/tryptophan 5-monooxygenase activation protein zeta)
- LOC112694756 (uncharaterized LOC112694756)
- STAU1 (staufen double-stranded RNA binding protein 1)
- STAT3 (signal transducer and activator of transcription 3)
- SETD5 (SET domain containing 5)
- BIRC6 (baculoviral IAP repeat containing 6)
- RPL35A (ribosomal protein L35a)
- BASP1 (brain abundant membrane attached signal protein 1)
- UBR5 (ubiquitin protein ligase E3 component n-recognin 5)
- AP2B1 (adaptor related protein complex 2 subunit beta 1)
- LANCL1 (LanC like glutathione S-transferase 1)
- CYP1B1 (cytochrome P450 family 1 subfamily B member 1)
- SMAD2 (SMAD family member 2)
- PPP2R2A (protein phosphatase 2 regulatory subunit Balpha)
- CSGALNACT1 (chondroitin sulfate N-acetylgalactosaminyltransferase 1)
- USP34 (ubiquitin specific peptidase 34)
- TPD52 (tumor protein D52)
- LPP (LIM domain containing preferred translocation partner in lipoma)
- BTBD7 (BTB domain containing 7)
- MARCHF6 (membrane associated ring-CH-type finger 6)
- NRG1 (neuregulin 1)
- FMNL2 (formin like 2)
- CAVIN1 (caveolae associated protein 1)
- KHDC4 (KH domain containing 4, pre-mRNA splicing factor)
- GNB1 (G protein subunit beta 1)
- RHEB (Ras homolog, mTORC1 binding)
- LOC102724023 (glutamine amidotransferase class 1 domain containing 3B)
- MAP3K20 (mitogen-activated protein kinase kinase kinase 20)
- WIPF2 (WAS/WASL interacting protein family member 2)
- TNRC6B (trinucleotide repeat containing adaptor 6B)
- WAC (WW domain containing adaptor with coiled-coil)
- MYL12B (myosin light chain 12B)
- SMURF2 (SMAD specific E3 ubiquitin protein ligase 2)
- TFG (trafficking from ER to golgi regulator)
- VPS13B (vacuolar protein sorting 13 homolog B)
- SLC2A3 (solute carrier family 2 member 3)
- TLK1 (tousled like kinase 1)

Set: Cilostazol_NCI-H2030
Cilostazol perturbation in NCI-H2030 cell line (Tahoe Therapeutics)
